Organism: Mus musculus
Source: Enrichr library Gene Perturbations from GEO
Set type: genes differentially expressed after knockdown, knockout, mutation or overexpression of the named gene
Resource: http://www.ncbi.nlm.nih.gov/geo/

Up-regulated or higher (381):
1700097N02Rik, 5031439G07Rik, Abcc3, Abcg1, Acp5, Actb, Actr3, AF251705, Ahnak, Akr1a1, Alas2, Ankfy1, Anp32a, Anxa5, Anxa6, Ap1m1, Apbb1ip, Apoe, App, Arglu1, Arid1a, Arpc2, Atf4, Atp13a2, Atp1b3,
Atp5c1-ps, Atp6v0c, AW112010, B2m, B4galt1, Basp1, BC017643, Brk1, Brox, Btg1, Btg2, C1qa, C1qb, C1qc, Cadm1, Cbfb, Ccdc186, Ccl5, Ccnd3, Ccnl2, Cd14, Cd164, Cd47, Cd53, Cd55b,
Cd68, Cd7, Cdc42se1, Cdk9, Cdkn2d, Ceacam1, Cebpb, Cela1, Cfp, Chchd10, Chtf8, Clk3, Cmtm7, Cnbp, Cnn3, Cox6a2, Cox7a2, Cpne1, Crip1, Csf1r, Csk, Csnk1g2, Cst3, Cstb, Ctsa,
Ctsb, Ctsd, Ctsl, Ctss, Ctsz, Cyb5a, Cyc1, Cytip, D17H6S56E-5, Dazap2, Dctn3, Ddit4, Degs1, Dnaaf10, Dnaja1, Dnajb1, Dnajc7, Dnajc8, Dusp1, Dusp6, Dvl1, Dynlt1a, Ebf1, Egln2, Egr1,
Eid1, Eif1, Eif3k, Eif4a2, Erh, Ets1, Fcna, Fcrla, Fkbp1a, Fli1, Fos, Fosb, Fscn1, Fth1, Ftl1-ps2, Fyn, Gatm, Gga2, Glipr2, Glmp, Gltp, Gm15772, Gm6570, Gm7426, Gnai2,
Gnas, Gng10, Gng5, Gpr12, Grcc10, Grina, Grk6, Gstp1, Gzma, H2-Aa, H2-DMa, H2-K1, H2-L, H3c14, H3f3a, H3f3b, Hba-a1, Hbb-b1, Hbb-b2, Hes1, Hfe, Hif1a, Hint1, Hmgn1, Hmox1,
Hnrnpdl, Hspa1b, Dap, Id2, Ier2, Ifi203, Ifi211, Ifitm3, Igh-VJ558, Igsf8, Ilrun, Irf1, Irf4, Irf8, Irf9, Itgb1, Itgb2, Itm2b, Itm2c, Jarid2, Jtb, Jun, Junb, Jund, Kctd12,
Kdm3b, Klf13, Klf2, Klf6, Klk1, Klk1b1, Klk1b22, Klk1b9, Klrd1, Krtcap2, Lamp1, Laptm4a, Laptm5, Lbr, Lgals1, Lgals3bp, Limk1, Lrch4, Lrp1, Lsp1, Lst1, Ltb, Ly6a, Ly6c1, Ly6d,
Lyz2, Maf1, Mafk, Map2k1, Mapk14, Matr3, Mbnl1, Mdm2, Mef2d, Mfng, Midn, Morf4l1, Mpeg1, Mrc1, Ms4a1, Msn, Psap, Myadm, Nap1l1, Ndfip1, Ndufv1, Nelfa, Nfkb2, Nfkbia, Nherf1,
Npc2, Nucleolin, Ostf1, Pcbp1, Pira13, Pisd, Plbd1, Pld3, Plgrkt, Plk3, Pltp, Pom121, Pomp, Ppia, Ppp1cc, Ppp1r15a, Ppp1r18, Ppp3ca, Prkacb, Prkcd, Prmt2ip, Prnp, Psma6, Psmb10, Psmb8,
Ptbp3, Ptma, Ptms, Ptp4a1, Ptp4a2, Ptp4a3, Rab24, Rab5c, Rab8a, Rac1, Rack1, Raf1, Rasa3, Rbm3, Rbm38, Rbm39, Rell1, Rere, Rgs14, Rgs2, Rhob, Rnaset2a, Rnf10, Zfp36, Rpia,
Rpl13, Rpl19, Rpl27a-ps4, Rpl3, Rpl36, Rpl37a, Rpl41, Rplp1, Rps10, Rps16-ps2, Rps19, Rps24, Rps27, Rps3a1, Rrbp1, Rtn4, Rxrb, Sar1a, Sat1, Satb1, Scd1, Sdhc, Selenot, Selplg, Septin9,
Serp1, Serpina3g, Serpinb6a, Spic, Sf3b5, Sft2d1, Sh3bp1, Sirpa, Skap2, Slc11a1, Slc12a2, Slc1a5, Slc39a7, Slc3a2, Slc44a2, Slc4a1, Slpi, Snrnp25, Snu13, Snx5, Sp1, Spata13, Spg21, Spib, Sppl3,
Sprr1b, Sptssa, Srsf2, Srsf5, Ssrp1, St3gal5, St6gal1, Stk10, Stx12, Stx7, Sumo3, Sun2, Surf4, Svil, Tab2, Tagln2, Tcn2, Tcof1, Tcstv6a, Tgfb1, Tkt, Tle3, Tmed3, Tmed7, Tmem123,
Tmod3, Tmsb4x, Tmx1, Tpt1, Traf5, Trafd1, Tspan4, Tspo, Tuba1a, Twf2, Txn1, Txnl4a, Tyrobp, U2af2, Uba7, Ubb, Ubc, Ubl3, Ugt1a10, Uvrag, Vcam1, Vpreb3, Vps54, Washc2, Xpo6,
Xpr1, Ywhaz, Zc3h11a, Zfp36l2, Zfp385a, Zmiz2

Down-regulated or lower (219):
2610524H06Rik A530040E14Rik Abca1 Actg1 Adck1 Adcy7 AI506816 Aldh2 Aldoa Araf Arfgap2 Arhgap45 Arhgdib Arhgef1 Arih1 Arpc4 Atm Atp5f1e B4galnt1 BC094435 Bcl2 Bcl2a1d Bcl3 Bcl6 Bid
Blk Blnk Bmyc Ccr1 Ccr6 Cd19 Cd200 Cd22 Cd24a Cd38 Cd52 Cd72 Cd79a Cd79b Cd83 Cd9 Cfl1 Clk1 Cog6 Cpt1a Ctdsp2 Ctse Cxcr5 Cybb Dbnl
Dctn1 Ddx39b Dhrsx Dnajc9 Dph5 Dtx1 Eif3g Eno1b Eno3 Ephx1 Erdr1x Erp29 Erp44 Etnk1 Fam107b Fcer2a Gapdh Gimap1 Gimap4 Gm10845 Gm11847 Gsk3a Gspt1 H2-Ab1 H2-DMb1
H2-DMb2 H2-Eb1 H2-K2 H2-Oa H2-Ob H2-Q7 H2ac6 Hdac1 Hip1r Hivep2 Hk1 Hnrnpl Hsp90aa1 Hsp90ab1 Hsp90b1 Ifi30 Ighg3 IghmAC38.205.12 Ighv1-54 Ighv1-74 Ighv14-2 Ighv7-2 Igk Igk-V1 Igkc
Igkv1-117 Igkv12-46 Igkv16-104 Igkv4-55 Igkv4-58 Igkv4-59 Igkv4-68 Igkv4-70 Igkv4-71 Igkv4-72 Igkv4-74 Igkv4-91 Igkv6-15 Igkv6-23 Igkv8-30 Iglc2 Iglv1 Il4i1b Il4ra Jchain Ldb1 Ldha LOC100045292 LOC100046359 LOC100505009
LOC433053 LOC544903 LOC634594 LOC67527 Lpgat1 Lrp10 Ltk Lyl1 Man1a Mcoln2 Med12 Med27 Mif4gd Mir142hg Mknk2 Mtch2 Mthfs Mtv43 Mxd4 Naca Napsa Ncf4 Nek7 Nfatc1 Nfkb1
Nop10 Notch4 Pabpc1 Pdcd4 Pdia4 Pgls Phf1 Pkm Plekho1 Pold4 Ppdpf Psme2 Ptpa Ptpn22 Ptpn6 Ptprcap Rac2 Ran Rap1gap Rbm42 Recql5 Retreg1 Rhoh Rnf167 Rogdi
Rpa1 Rpl10 Rpl27a Rpl28 Rpl8 Rplp0 Rps17 Rps23 Rps26 Rps27rt Rps3 Rps5 Rps6 Rps7 Rraga Rsrp1 S100a11 S1pr3 Sec11c Sesn1 Shisa5 Lat2 Slfn2 Smim14 Snrpd2
Snx2 Srpk3 Srsf6 St3gal6 Taf10 Tbl1xr1 Tle5 Tmsb10 Tnfaip8 Tomm7 Tram1 Trim59 Tuba1b Tuba1c Txndc16 Unc119b Wdr1 Yipf4 Zfpm1

Gene list: Btk Missense mutation R28C mouse GSE2826 sample 976
Study: GSE2826
